Organism: Homo sapiens
Source: Harmonizome dataset NIBR DRUG-seq U2OS MoA Box Gene Expression Profiles
Set type: drug perturbation
Association: gene-drug perturbation associations by differential expression of gene following drug perturbation
Measurement: gene expression by RNA-seq

Increased expression (76):
- TIMM8B (translocase of inner mitochondrial membrane 8 homolog B)
- RPL18A (ribosomal protein L18a)
- COX8A (cytochrome c oxidase subunit 8A)
- COX6B1 (cytochrome c oxidase subunit 6B1)
- EEF1D (eukaryotic translation elongation factor 1 delta)
- SELENOM (selenoprotein M)
- RPL37A (ribosomal protein L37a)
- C19orf33 (chromosome 19 open reading frame 33)
- RPL28 (ribosomal protein L28)
- NRDC (nardilysin convertase)
- RPS9 (ribosomal protein S9)
- BLVRB (biliverdin reductase B)
- RPS19 (ribosomal protein S19)
- SSR4 (signal sequence receptor subunit 4)
- SERF2 (small EDRK-rich factor 2)
- CDC20 (cell division cycle 20)
- POLR2L (RNA polymerase II, I and III subunit L)
- HSPB1 (heat shock protein family B (small) member 1)
- RPL18 (ribosomal protein L18)
- LGALS1 (galectin 1)
- CHCHD5 (coiled-coil-helix-coiled-coil-helix domain containing 5)
- NDUFB7 (NADH:ubiquinone oxidoreductase subunit B7)
- NDUFA11 (NADH:ubiquinone oxidoreductase subunit A11)
- RPL37 (ribosomal protein L37)
- FAU (FAU ubiquitin like and ribosomal protein S30 fusion)
- RPS15 (ribosomal protein S15)
- RPLP1 (ribosomal protein lateral stalk subunit P1)
- TNNI3 (troponin I3, cardiac type)
- ECI1 (enoyl-CoA delta isomerase 1)
- SNRPD2 (small nuclear ribonucleoprotein D2 polypeptide)
- SYT4 (synaptotagmin 4)
- FES (FES proto-oncogene, tyrosine kinase)
- RPS18 (ribosomal protein S18)
- ROMO1 (reactive oxygen species modulator 1)
- RPLP2 (ribosomal protein lateral stalk subunit P2)
- TMEM258 (transmembrane protein 258)
- IFITM3 (interferon induced transmembrane protein 3)
- RPS27 (ribosomal protein S27)
- MICOS13 (mitochondrial contact site and cristae organizing system subunit 13)
- PHPT1 (phosphohistidine phosphatase 1)
- UBC (ubiquitin C)
- UBA52 (ubiquitin A-52 residue ribosomal protein fusion product 1)
- MZT2B (mitotic spindle organizing protein 2B)
- C12orf57 (chromosome 12 open reading frame 57)
- UXT (ubiquitously expressed prefoldin like chaperone)
- KRT17 (keratin 17)
- RPL29 (ribosomal protein L29)
- NAA38 (N-alpha-acetyltransferase 38, NatC auxiliary subunit)
- BLOC1S1 (biogenesis of lysosomal organelles complex 1 subunit 1)
- TMSB10 (thymosin beta 10)
- RABAC1 (Rab acceptor 1)
- RPS10 (ribosomal protein S10)
- LSM7 (LSM7 homolog, U6 small nuclear RNA and mRNA degradation associated)
- TIMP1 (TIMP metallopeptidase inhibitor 1)
- PSMB3 (proteasome 20S subunit beta 3)
- GSTO1 (glutathione S-transferase omega 1)
- UBB (ubiquitin B)
- RPL35 (ribosomal protein L35)
- S100A2 (S100 calcium binding protein A2)
- RPS16 (ribosomal protein S16)
- ETHE1 (ETHE1 persulfide dioxygenase)
- PFDN5 (prefoldin subunit 5)
- GSTP1 (glutathione S-transferase pi 1)
- SCAND1 (SCAN domain containing 1)
- KRT18 (keratin 18)
- GPX4 (glutathione peroxidase 4)
- RPS20 (ribosomal protein S20)
- YIF1A (Yip1 interacting factor homolog A, membrane trafficking protein)
- GUK1 (guanylate kinase 1)
- TMEM256 (transmembrane protein 256)
- UQCR10 (ubiquinol-cytochrome c reductase, complex III subunit X)
- TMEM160 (transmembrane protein 160)
- ATOX1 (antioxidant 1 copper chaperone)
- EIF3G (eukaryotic translation initiation factor 3 subunit G)
- CIAO2B (cytosolic iron-sulfur assembly component 2B)
- RSL24D1 (ribosomal L24 domain containing 1)

Decreased expression (10):
IFNLR1, LAMC2, URI1, IER5, NCOA4, HSPA5, TP53, HLA-B, PGM1, CKAP4

Gene list: AC-74-UR36_10uM
Dose=10uM, Apixaban, Known FactorXa inhibitor targeting F10 (Novartis, 10182969)
Link: https://pubchem.ncbi.nlm.nih.gov/compound/10182969
